Organism: Mus musculus
Source: Enrichr library Disease Perturbations from GEO
Set type: genes differentially expressed in disease samples or models against controls
Resource: http://www.ncbi.nlm.nih.gov/geo/

Up-regulated or higher (302):
C4bp, Egr1, Fmo5, Serpind1, 1200015M12Rik, Uox, Aldh3a2, Tceal8, Fgf3, Scd1, Tubb2a, 1810055G02Rik, Comt, Fads2, Anpep, F2, Hpx, Rnf128, Lcn2, Nid1, Sptan1, Rab5if, Cyp1a2, LOC100044627, Rpl17-ps10,
Creb3l3, Rpl22l1, Cd14, Rack1, Eef1a1, Fabp2, Gstp1, Fkbp1a, Mt1, Mknk2, Bhlhe40, Apom, Glul, Serpina3m, Rplp0, Rps15a, Hacd2, Rrbp1, Sod1, GM3601, Lgmn, Apoa4, Ces2a, Hp, P2rx4,
H19, Oat, Lamp1, Rpl10, 6430706D22Rik, Xbp1, Grina, Cyb5r3, Ostc, Rpl27a, Sult2a2, Gstm1, Bex1, Jund, Ifi27l2b, Ctsz, Pfn1, Angptl8, Rpl39, Trf, Rpl17-ps9, Rbbp7, Maoa, Blvrb, Itm2c,
3930401B19Rik, Gulo, Rpl15, Hopx, Ces2g, Tff3, Gm10269, Serpina6, Hsp90ab1, Spink1, Ndfip2, Lrg1, Bnip3, Apoc2, Cyp3a41b, Psmd8, Ugdh, Ucp2, Ctsd, Hmgcs1, Gsta2, Lpin2, Ly6d, Tspan8, Ldha,
Cdh1, Calm2, Serpina3n, Gstm2, H1f2, Gm5526, Copa, Tm6sf2, Tbcel, Cstb, Rpl13, D17H6S56E-5, Alas1, Pold4, Vnn1, Tstd1, Mdh2, Gc, Hax1, Wfdc15b, Gm12191, Acsl5, Serpinf2, Clu, Abcg5,
Gsta1, Rpl19, App, Errfi1, Cd74, Prom1, BC094435, Rpl12, Gpx4, Fkbp8, Rpl31-ps12, Bsg, Igh-VJ558, Cltc, Slc25a47, Rbp1, Scd2, Arhgdia, Ugt2b34, Elovl2, Dusp6, Rpl10a, Rps28, Hacd3, Ppia,
Ambp, Slc25a5, Rps27a, Cyp2c55, Gstm4, Rps5, H3f3b, Tfg, Pygb, Slc48a1, Rps10, Sparc, Cbr1, Plin3, Golga7, Krt8, Fn1, Ubb-ps, E430024C06RIK, Mttp, Morf4l2, Mif, Gpam, Aprt, Rpl3,
Arpc2, Mt2, Eif4a1, Cyp2c68, Sult1a1, Por, Pla1a, Fads1, Gnai2, Rps21, LOC100048552, Rps18-ps6, Itih2, Afp, Dynll1, Anxa5, Rps12, Cystm1, Krt18, Rpl23a, Gapdh, Npc2, Fabp5, Tcp1, Tuba1b,
Msmo1, Gpt, Saa1, Serpina10, Gm13363, Rpl4, Meg3, Rps29, Lpl, Gys2, Alb, Ctsa, Ugp2, Slc22a1, Gstm3, Lhpp, Tmem176a, Rps3a1, Hspa8, Sqstm1, F5, Atp6v0c, Fth1, Prdx3, S100a11,
Cp, Gsta4, Ephx1, Tmt1b, Gipc2, H2-Q7, Apoa1, Hexa, Rps3, Rpl23, Calml4, Spp2, Rpl38, Tgm2, Ccnd1, Snx3, Bdh1, Pzp2, Slc39a4, Inpp5j, Rpl13a, Sar1b, Dhcr7, P4hb, Plin2,
Pnpla7, Ptma, Slpi, Gm10335, Gm16374, Psap, Rgs16, Lect2, Ftl1, Xist, Nptn, Orm2, Thrsp, Rps7, C2, Rps23, Sqle, Cyp2a5, Cyp3a11, Tmem37, Pabpc1, Adh1, Cfi, Ces2e, Igfbp4,
Rhbg, Ces2c, LOC630855, Actg1, Hamp2, Rplp1, Rplp2, Pah, Herpud1, Tmem176b, Akr1b7, Serpina12, Itih5, Gm6788, Gpc3, Rdh9, Dbp, Atox1, Rpl7, Grn, Gstm6, Akr1c18, Ahsg, Igfbp1, Rpl41,
Prss8, Glud1

Down-regulated or lower (298):
Aldh6a1, Fxyd1, Slc27a5, Cmbl, Hamp, Baat, Aldob, Asgr1, Gstk1, Ech1, C3, Ces3b, Igf1, Oaz1-ps, Vtn, Ass1, Ndufb9, Cd5l, Hsd11b1, Acaa2, Acsm1, Pxmp2, Mup10, Mgst1, Cyp4f14,
Ndufa3, Raet1a, Fetub, Abca8a, Psen2, Angptl3, Serpinf1, Klkb1, Ebpl, Azgp1, S100a1, Crot, Sdha, Akr1c6, Acat3, Lamp2, Eci1, Slc10a1, Atp5mf, Csrp3, Dcxr, Pbld2, Cyp8b1, Sdr42e1, Slc22a30,
Slc22a7, Enpep, Mlxipl, Msra, Lipc, Alad, Hsd3b7, Fermt2, Lrp1, Ftcd, Pgrmc1, Adtrp, Mat1a, Col18a1, Hal, Cox7a2, Cox6c, Ly6a, C8a, Gm8225, Uqcrb, Atp5mk, Chchd2l2, Apoa5, Cyp2d9,
Etfa, Abcb11, Apoc1, Clec4f, Slco1a1, Acox1, Apoc4, Nat8f2, Etfdh, Aldh8a1, Uqcrc1, Cyp2c38, Gstz1, Ugt1a10, Eva1a, Fbp1, Slco1b2, Acaa1b, Atp5f1a, Cyp2d10, Keg1, Agmat, Nat8f1, Acss2, C9,
Phyh, Sco2, Rgn, Cyp2e1, Cyp2f2, Nme2, Mug3-ps, Aldh1a1, Idh1, Asl, Pigr, Ttc36, Gatd3a, Glo1, Gnmt, Slc27a2, Lcat, Coxfa4, Wfdc21, Hmgcl, Proz, Mup3, Gm10221, Fpgs, Cyp2c50,
Hsd3b3, Cbs, Ca3, Atp5f1b, Gldc, Apoa2, Cyp2b9, Echs1, Fgb, Agxt, Nr1i3, Hrg, Pon1, Serpina3k, Dmgdh, Ndufb11, Haao, F10, Fcna, Coq8a, Ephx2, Aldh1l1, Chchd10, C4b, Inhca,
G6pc1, Pdia4, Aox3, Aadat, Sdhb, Paics, Cyp4a14, Pecr, Fdx1, Slc2a2, Ndufa13, Ghr, Saa4, Ces1c, Inmt, Fga, Acsl1, Apon, Cyp3a25, Ebp, Agt, Ctsl, Ces1f, Acadm, Ugt2b1,
Cth, Mtarc1, Gm4076, Cd302, Cyp7b1, Hba-a2, Ces1e, Fabp1, Acadvl, Cps1, Tmem205, Cox6a1, Otc, Fah, Dpyd, Reep6, Cyp4a10, Adk, Cyp4f15, Amy1, Apob, Cyp2c70, Apcs, Clpx, Hsd17b11,
Cxcl12, Ecm1, Tars1, Bhmt, Cyp2c54, C8g, Stard10, Sec14l2, Ttpa, Igfbp2, C8b, Gcdh, Apol9b, Ndrg2, Cyp2a12, Hsd17b4, Cyp27a1, Ethe1, Orm1, Tle5, Asgr2, Cyp7a1, Acat1, Msrb1, Adipor2,
Gsta3, Acox2, Serping1, Gabarapl1, Retsat, Serpina1c, Hmgcs2, Nudt7, Plg, Pipox, Ugt2a3, Hadh, Khk, Tlcd2, Mug1, Rdh7, Hibadh, Nlrp6, Fau, Cyp4a12a, Ugt3a2, Mup7, Atp5mc1, Scp2, Tfr2,
Ces1d, Cdo1, Ddc, Arg1, Gpld1, Sema4g, Sardh, Ces1g, Aldh2, Nat8, Qdpr, Ndufb7, Gpx1, Mbl1, Cyp2j5, Adh4, Cd1d1, Hpd, Cyp2c29, Hagh, Rbp4, Fgl1, Mbl2, Hacl1, Igfals,
Oaz1, Fgg, Ttc39c, Dcn, Atp5pd, Rps27rt, Cyc1, Itih1, Cept1, Ei24, Cyp2c37, Grhpr, Tdo2, Uqcr11, Suox, Ahcy, Upb1, Atp5mc3, Itih3, Leap2, Slc47a1, Slc25a23, Hebp1

Gene set: Carcinoma, Hepatocellular C0019204 mouse GSE2127 sample 300
Study: GSE2127
